# CA-26-BI29_10uM

Organism: Homo sapiens
Source: Harmonizome dataset NIBR DRUG-seq U2OS MoA Box Gene Expression Profiles
Set type: drug perturbation
Association: gene-drug perturbation associations by differential expression of gene following drug perturbation
Measurement: gene expression by RNA-seq

Dose=10uM, Lorglumide, CCK1 (CCKA) Antagonists targeting CCKAR (Novartis, 3960)

Increased expression (5):
CCT7, PHPT1, LGALS1, RPS5, KRT17

Decreased expression (5):
RPN2, PTS, PFKP, SEC13, EEF1AKMT4

Link: https://pubchem.ncbi.nlm.nih.gov/compound/3960
